# ESR1 knockdown 96h MCF7

Organism: Homo sapiens
Source: Enrichr library L1000 Kinase and GPCR Perturbations
Set type: genes differentially expressed after knockdown, knockout, mutation or overexpression of the named gene
Resource: https://clue.io/

Up-regulated or higher (300):
ABCC5, ABHD18, ACOT11, ACTN3, ADCY9, ADD1, AFF2, AGTR2, ALDH1L1, ALX4, AMELX, ANKMY1, ANXA2P1, AP2A2, AP5Z1, APEX2, ARFGEF2, ARHGEF11, ARHGEF9, ARMH3, ARSD, ASCL3, ATP12A, AVPR1A, AVPR1B,
BEND5, BTBD7, BTRC, C1orf159, C2orf42, C3orf36, CASP10, CBFA2T3, CD300A, CDH20, CFAP46, CFAP74, CHMP1B, CHMP6, CHPF, CHRNB4, CLN8, CLOCK, CNOT4, COL9A1, COPB2, COPZ2, CRELD1, CRTAC1, CXXC1,
CYP17A1, CYRIB, CYSLTR1, DCTN1, DHX29, DLX4, DNAH2, DNAH9, DNAJC15, DNAJC16, DNAJC28, DNM2, DRD3, DRICH1, DTNB, EDA, ELMO2, EPB41L5, EVI5, FAM106A, FER1L4, FETUB, FGF4, FGF8, FHIP2B,
FLJ11292, FMO6P, FOXB1, FOXD2, FOXH1, FRAT1, GARNL3, GAS8-AS1, GATA2, GBX1, GCKR, GFRA2, GH2, GNL3LP1, GOSR2, GPR12, GPR37L1, GRIP1, GSN-AS1, GSTM4, H2AC15, HCRT, HDLBP, HEPH, HESX1,
HLA-DOA, HNRNPL, HOXA2, HOXA6, HOXD12, HRH2, HTR1A, ICOSLG, ID2, ID2B, IFT22, IFT54, INPP4A, IRGC, ITCH, ITGAM, ITSN2, IVD, KCMF1, KCNA4, KCNG1, KCNJ6, KCNV1, KDM8, KEAP1,
KIAA0319, KIR2DL3, KIR2DS4, KMT2D, KRT12, LCOR, LGALS9, LIN7B, LOC389906, LOC729799, LTC4S, LZTS1, MAGEC2, MAGEL2, MAGIX, MANBA, MARK2, MASP1, MAST1, MAU2, MBD1, MCF2, MCTP1, MEAK7, MED18,
MILR1, MINAR1, MIP, MMP27, MORC1, MRPS18C, MRTFA, MTMR14, MYCNOS, MYEF2, MYO15A, NACA2, NAG18, NDST1, NECAB2, NECAP2, NEUROG2, NF2, NFIC, NOP14-AS1, NOS1, NPVF, NPY2R, NR2C2, NR2F6,
NXPH4, OPA3, OR10C1, OR2H1, PBOV1, PBRM1, PDHB, PDPK1, PHF21A, PIAS1, PIAS2, PICALM, PILRA, PKDREJ, PLA2G2F, PLA2R1, PLEKHA6, PMS2P4, POU4F2, PRDM10, PREB, PRPF18, PSG1, PSG11, PSG7,
RAD17, RAG1, RAN, RARB, RBBP9, RCVRN, RERE, RNF216, RNF24, RPL13A, RPL23AP7, RPL24, RPL29, RPL3, RPL7, RPS16, RPS2P45, RPS7, SBNO1, SCN10A, SEMG1, SEMG2, SEPTIN4, SH3PXD2A, SHOX,
SIK3, SIL1, SIRAL2, SLC23A2, SLC24A1, SLC25A30, SLC25A6, SLC28A2, SLC2A9, SLC35A1, SLC38A10, SLC38A7, SLC39A9, SLC4A10, SLC66A3, SLC9A1, SMAD6, SMC5, SMG6, SNAPC3, SOD1, SP3P, SPP1, SPTLC3, SRI,
SSTR4, SSUH2, ST3GAL6, ST8SIA3, STOML1, STS, STX7, SUPT7L, SYN3, SYT12, TAC3, TACR1, TAF1, TAS2R13, TAS2R7, TAS2R9, TEP1, TMEM127, TNFSF15, TNP2, TP53AIP1, TPT1, TRABD, TRAV8-3, TRMT44,
TRPC3, TRPC6, TRRAP, TSPY1, UBE2I, UCP1, UPK1A, UPK2, USP22, USP29, USP46, VPS53, VRK3, WDR7, YWHAH-AS1, ZBTB44, ZBTB7A, ZDHHC17, ZNF154, ZNF335, ZNF33B, ZNF37BP, ZNF471, ZNF518A, ZNF76

Down-regulated or lower (300):
RAD51B, TRAIP, POLD2, SMG7-AS1, IPPK, ZNF16, INTS7, RCE1, AKIRIN2-AS1, BUB1, NTN3, HEYL, WDR62, GGTLC2, FASLG, L2HGDH, TBR1, ASF1B, ADCY7, LRIT1, IFNA8, PRMT8, MAP6D1, TADA2A, POLA2,
ABCA6, PRPF39, SMOX, OR7C2, RBX1, RIPPLY3, AOC2, OR7A10, E2F2, RABL3, LUC7L2, KCNAB3, PPP2R5A, NYX, MXD3, USP49, TOPBP1, WNT16, MYL7, PPIL2, SCAND2P, OR1F1, NT5C, RAD54B, LTBP3,
NPBWR2, DARS2, TIMELESS, IFNA10, NEU3, MYLK3, TBC1D31, ALOX12B, PCM1, C5AR2, CDCA4, ZNF484, CEP85, LTA, TFIP11, RAD51, IMPG2, ELK4, AGAP2, ADGRV1, MCHR1, MT4, KCNK2, PTTG2, RTEL1,
KIF24, MRPS2, LSM4, SF3A3, MAGEC3, RPA3, CEP43, DELEC1, TMF1, DTX2, UNC93A, VAMP7, TNFRSF4, SART3, NEMP1, CLN5, TCTN2, PCIF1, TACR3, PNMA3, WDR4, CREG1, BCL2L10, DOHH, CHEK2,
HNRNPR, DSCC1, AAGAB, PARPBP, RFC5, CENPS, PSMC3IP, RGS6, MAPK11, NUP85, ARHGEF5, KLF17P1, TIAL1, TIAM1, FDPS, RPA2, POLD1, SOX30, TMEM121, CHAF1A, RGR, DMC1, TAF6L, SOX14, TFR2,
KIF4A, UNC119, PARD6A, RBMY2FP, NUP88, NOL4, GSC2, ADCY10, BRD7P3, TUBA8, NR5A2, C10orf95, CDC6, KRT18, KIF15, MECR, CELSR1, SNX29P2, TMEM109, CXCR6, MYCBP, CHAF1B, MPHOSPH9, PHAF1, POLQ,
ENOPH1, GOLGA2P5, LRRC37BP1, GJA8, EEF1G, ACTG1, ARR3, HROB, PGR, TMPO, F2RL3, MAST2, FBXL8, SLC13A2, ABCC8, SNTB2, BPHL, DHFR, CMA1, CDC25C, ADRB1, SMC4, GP6, POLG2, PCID2,
APBA1, IGH, IFNA16, HJURP, FZR1, TMEM222, FOXN1, NCAPH2, MTERF3, ABCB6, EEF1B2, KIF11, CFAP70, CHRNB3, MRPS16, ITGA7, STK16, TYMS, POLR2D, RECQL4, IL17A, EXOSC9, GPR25, KIFC1, MIA2,
METTL3, RPP30, PMCH, NOL12, SPTBN4, YBX2, PIDD1, TBL1Y, MAPKAPK5-AS1, DNAJC7, CBFB, PRKAA2, ALOXE3, ABCD2, PCDHB17P, ICAM5, JAK3, SLC9A3, ACLY, RIBC2, NENF, OR1A2, BCL2, RHBDL1, THAP11,
NUP205, GIPR, PAXBP1, ACD, PRSS3, MYH3, CDC45, ACTR1B, FANCC, CENPO, SARDH, VEZT, PSMD5, PHC3, PIMREG, ATF7, GPSM2, PSPN, EGLN1, IFNA7, DNPH1, ZFP37, ECHDC3, KNOP1, COA1,
PKD1L1-AS1, ADGRF1, TTC38, RXYLT1, H4C13, METTL2B, UBE2C, ADAM20, BRME1, TMEM120B, PNLIPRP1, MGAT2, HNF4G, HS3ST3B1, NOVA2, CABP5, NUP62CL, TFDP1, LHCGR, POLR2I, HDAC3, SPINT3, USH2A, HEXA-AS1, SLC52A2,
NPEPL1, AGBL3, SPAG5, RPL36AL, RPS3A, YBX1, SPDEF, AQP7, DHRS7, PRRG3, GNAT1, CDK5RAP2, REG1CP, LMAN1L, FRMD8, TBX10, PABPC1, PNLIPRP2, BRCA2, XPNPEP1, TAFAZZIN, OR2W1, SLC34A1, PLK4, TBC1D29P
